Organism: Homo sapiens
Source: Harmonizome dataset Tahoe Therapeutics Tahoe 100M Perturbation Atlas
Set type: drug perturbation
Association: gene-drug perturbation associations by differential expression of gene following drug perturbation
Measurement: gene expression by RNA-seq

Increased expression (100):
MT2A, PSD3, GPRC5A, RUNX1, HSP90B1, VIM, FMNL2, SEMA3A, RAI1, CAPRIN2, PABPC1, TSC22D1, SLC4A7, IMMP2L, SMURF2, EREG, KTN1, CD44, NFAT5, MT1E, JMJD1C, HMGA1, NPAS2, P4HA1, RERE,
KMT2E, BIRC3, RABGEF1, IGF2BP3, BNIP3L, DPYD, RAB7A, GBE1, TM4SF1, CXCL8, ERO1A, TTC3, CSNK1A1, RPLP0, SRGAP1, DNER, DPYSL2, ASAP2, KDM4C, PATJ, DST, EMP1, BIRC6, HERC4, LDHA,
HDAC9, PFKFB4, NCEH1, MBNL2, MT1X, ZDHHC14, PTPN12, MINDY2, SMYD3, ESYT2, FLNB, WWTR1, ZFAND3, DLG1, SDCCAG8, TRIO, ERBIN, PDE10A, ATP2B4, SEC24A, ANGPTL4, P4HB, LRBA, SPATS2L, NAV2,
PRAG1, PHLDA1, STAT3, RNMT, PTK2, FOXP1, ASAP1, KDM2A, NDRG1, ZCCHC7, OFD1, UBC, CDK6, ATXN2, CFAP299, TANC2, UBE2E3, PTPRF, HIVEP3, VEGFC, SIPA1L3, UBAP2, ASH1L, TP63, RAD51B

Decreased expression (100):
TMSB10, GAPDH, SCD, PTMA, AHNAK, TMSB4X, HNRNPU, RPL23, HSPA5, RPLP2, RPL35A, HNRNPA2B1, ZNF217, ITGB1, LOC112694756, RPS21, RPL35, RPL19, RPS19, MKI67, RPL34, STAT1, MYH9, NT5E, RPL12,
IFIT3, CENPF, HSPD1, S100A9, HSP90AB1, RPL27, RASSF8, RPS6, SLC38A2, YBX1, EEF1A1, SMURF1, IFIT2, GARS1, HSP90AA1, RPL26, DNTTIP2, DDX5, EIF3A, NPM1, EEF2, AHNAK2, ERRFI1, RPL36, LGALS3,
PHF3, RPL17-C18orf32, AP2B1, RPL36A, TNFAIP2, ANKRD11, LRRFIP1, RPL4, RPL13A, FTL, RPS29, LARP1, VCL, DHX9, SUB1, KIF5B, MATR3, HNRNPH1, SF3B2, SDC4, SLK, HLA-C, NEK10, EIF4H, ANLN,
PUM2, FDPS, APLP2, RPL5, HMGB1, EFNA5, RPL14, RPS27, RPS15A, CALM2, CEP95, PARP14, ENO2, PTPN1, SERINC1, HOOK2, PLEC, TM9SF3, RPS18, RPL36AL, RPLP1, UBE2I, PRRC2B, ESF1, PNN

Gene list: Saquinavir_MIA PaCa-2
Saquinavir perturbation in MIA PaCa-2 cell line (Tahoe Therapeutics)
